Organism: Homo sapiens
Source: CM4AI KOLF21J CRISPRi Gene Perturbation Atlas, Harmonizome

Up-regulated genes (211):
ABCA6, ABCC9, ACE2, ADGRG7, AIPL1, ALG3, ALPG, ANKRD30A, ANXA2R, APOC4, ARHGEF16, AWAT2, BCO1, BMP5, BRINP3, C14orf119, C16orf95, C1orf74, C20orf144, C8orf74, CA6, CAPG, CAPN8, CASP4, CBLIF,
CCDC166, CCDC190, CCN1, CD209, CD48, CDC20B, CEBPG, CFB, CGA, CHCT1, CHRDL2, CIMIP3, CIROZ, CLEC12A, CNTN6, CPA3, CPB2, CSAG3, DCAF8, DDX24, DGCR6, DNAAF19, DNAH8, EDDM3A, EDDM3B,
EGR2, EHF, ELOVL3, EPYC, ETV3L, FAM167A, FBP2, FCGRT, FGD6, FNDC1, FOLR3, FOXG1, GABRD, GAL3ST2, GK3, GPR151, GPR26, GPX6, GRIN3B, GTF2H2C, GUK1, HADHB, HAMP, HK3, HRCT1,
HSD11B2, HSPA1A, IDI2, IFITM10, IL16, IL17B, IL2RG, IL9R, IVD, KCNA2, KCND3, KCNJ15, KCNJ9, KHDC3L, KHNYN, KIF4B, KLHL24, KRABD1, KRTAP5-5, LANCL3, LGI1, LHFPL1, LHX2, LOC124906010, LOXL4,
LRRC24, LYN, LYZ, MAB21L3, MAGEA3, MAJIN, MED29, MGAT4D, MIA, MIOX, MORN5, MPZL3, MROH2A, MTIF2, MYBPC3, MYLK2, MYO1G, MYPOP, NAB1, NAB2, NCF1, NKX6-1, NRROS, NT5C1B, OR13H1,
OR1L6, OR52K1, OR56B2, OSBPL9, P2RX6, PATE4, PAX2, PAX6, PCDHAC2, PCDHB1, PCDHB11, PCDHGB3, PCDHGB4, PDE6C, PHF10, PHYHD1, PIPOX, PIWIL1, PKD1L3, PLEKHG7, PLPP6, PMCH, PNMA1, PODN, POU3F3,
PRDM7, PSMA8, PTGDR2, PTGFR, PTPRC, RHCG, RNASE6, RRAD, RSPO1, S100A5, SCN2B, SCNN1B, SEC24A, SIGLEC1, SIM2, SLC10A6, SLC11A1, SLC35G5, SLC6A2, SLC6A20, SMIM5, SOX1, SP7, SPATA31F1, SPDEF,
SPDYE6, ST6GALNAC2, STIMATE, SULT1A4, SYNJ1, TBX20, TBX3, TCEAL1, THRSP, TIGD1, TLR1, TM4SF1, TMED1, TMEM176B, TMEM275, TMIGD2, TMPRSS13, TNFSF15, TRIM77, TRPC6, TSPAN1, TUBB8, UBXN6, UMOD, WNT16,
ZFP36L2, ZNF175, ZNF316, ZNF341, ZNF503, ZNF648, ZNF705D, ZNF714, ZNF74, ZNF862, ZP1

Silenced gene: UBE2O
